Organism: Homo sapiens
Source: CM4AI KOLF21J CRISPRi Gene Perturbation Atlas, Harmonizome

Up-regulated genes (180):
STRA8, VSIR, NDUFS6, CLEC2A, HSF2, KLHL6, CHI3L2, CABP4, OR10A4, TWF1, C10orf62, CMC4, NR6A1, NT5C1A, TMEM156, ZBTB20, SPEM1, DDX4, OR3A3, SVIP, LBX2, TLL1, CFAP47, FGB, SEC61A1,
H1-8, GH2, CYB5A, GALNTL5, CLDN2, PSG6, CYP1A1, PPP1R3C, REG4, ARHGAP35, F7, FGF16, GPR26, H2BW1, UROC1, DXO, MUC22, LMAN1L, LCN12, EDN2, SETX, ACE2, TBC1D28, SIX6, DRD2,
ATP6V0D2, PCDHGB3, NLRP6, PRG2, TMEM270, SLC10A5, OR2A14, IL12RB1, MSX2, GGT6, NEIL1, SUMF1, RAB41, CENPC, UPK1B, SPINK9, PRG4, GSTT4, GPRASP3, ICAM2, ODC1, ZNF98, TPTE, CIMIP4, BANK1,
LMX1A, ZNF366, CHRNA10, PLA2G4D, SLC10A2, C1orf232, SPHKAP, SERPINF2, DHRS9, LSM7, PM20D2, TRIM15, MAS1, HHATL, RBMXL2, DNMT3L, SUPT5H, HSPA1B, FOXE3, SPEM3, TEX13C, LY6K, SPAG5, PKDREJ, HRG,
CHRDL2, LRRC52, PRSS38, SSTR1, LRRC71, LGALS12, NUPR1, DEFB4A, GPR132, MEGF8, RAE1, ALX3, ACTL7A, NANOS3, PTH1R, GBP3, HACD4, MS4A10, PDC, APBA2, AQP6, DNAH8, C6, CD300LF, MKRN3,
THAP7, S100G, CALD1, BRICD5, ELF3, AKR1B10, PIGR, TXNDC5, FARP1, CAPN8, NOS1AP, ZC3H13, NAGA, PFDN2, ITIH3, LMNTD2, ZNF479, RANBP3L, DMP1, SPATA31F3, UNC5A, CSF1R, KLRK1, C4orf17, INSRR,
EOMES, OR8H1, PCGF2, GJB4, SLC39A10, ACAD11, GIMAP4, TENM3, CARD11, MAB21L2, TEX12, GPATCH2, C9, ERVW-1, SRD5A2, SCNN1G, DACH2, ULBP1, GDPD3, ELL3, CDKN2AIP, SHISA3, MAJIN, GPR137B, MMP24OS,
ZC3H12B, ADRB2, GPR85, PDYN, NIPAL4

Silenced gene: SELENOW
